Organism: Homo sapiens
Source: Enrichr library LINCS L1000 Chem Pert
Set type: genes differentially expressed after treatment with a drug or compound
Resource: https://clue.io/

Up-regulated or higher (55):
HSP90B1 PHGDH BSPRY CNGB3 PTPN21 ATF7IP REEP4 GM2A FEV ETV1 CD40 SLC27A3 RITA1 CHAF1B STIMATE FNBP1 BUB1 ZNF586 DYRK1B RPA1 BEX4 EML3 AURKA TFDP2 UBE2L6
EPOR OR10J1 DICER1 NPEPL1 ADH5 CRK HSPH1 NAXD PDIA5 CTBP2 NREP CCDC30 NPR1 COPS7A NKAPD1 RPL39L ZNF132 IGFBP1 PROM1 IGHM NUSAP1 CYP2W1 RNH1 IQGAP1 SMARCD2
FBXL6 AMOT CENPC ZNF492 AKAP8L

Down-regulated or lower (60):
- SLC30A10 (solute carrier family 30 member 10)
- ASMT (acetylserotonin O-methyltransferase)
- ARID5B (AT-rich interaction domain 5B)
- AAK1 (AP2 associated kinase 1)
- XBP1 (X-box binding protein 1)
- AMDHD2 (amidohydrolase domain containing 2)
- PLP1 (proteolipid protein 1)
- DNAI2 (dynein axonemal intermediate chain 2)
- NOSIP (nitric oxide synthase interacting protein)
- FGA (fibrinogen alpha chain)
- MFSD1 (major facilitator superfamily domain containing 1)
- PTPN13 (protein tyrosine phosphatase non-receptor type 13)
- PLTP (phospholipid transfer protein)
- PLXDC1 (plexin domain containing 1)
- ALDH18A1 (aldehyde dehydrogenase 18 family member A1)
- SSTR3 (somatostatin receptor 3)
- SERPINB3 (serpin family B member 3)
- PSMD9 (proteasome 26S subunit, non-ATPase 9)
- BMP15 (bone morphogenetic protein 15)
- SLC38A6 (solute carrier family 38 member 6)
- STK39 (serine/threonine kinase 39)
- PPID (peptidylprolyl isomerase D)
- TRIB3 (tribbles pseudokinase 3)
- ASB4 (ankyrin repeat and SOCS box containing 4)
- NMT1 (N-myristoyltransferase 1)
- PDLIM2 (PDZ and LIM domain 2)
- AHSG (alpha 2-HS glycoprotein)
- SRPK3 (SRSF protein kinase 3)
- ATP2B2 (ATPase plasma membrane Ca2+ transporting 2)
- NRF1 (nuclear respiratory factor 1)
- PROS1 (protein S)
- AHSA1 (activator of HSP90 ATPase activity 1)
- HLA-DRA (major histocompatibility complex, class II, DR alpha)
- OPLAH (5-oxoprolinase, ATP-hydrolysing)
- SIKE1 (suppressor of IKBKE 1)
- LYRM1 (LYR motif containing 1)
- ATP6V1C1 (ATPase H+ transporting V1 subunit C1)
- APMAP (adipocyte plasma membrane associated protein)
- RASA1 (RAS p21 protein activator 1)
- HTR5A (5-hydroxytryptamine receptor 5A)
- CACNG5 (calcium voltage-gated channel auxiliary subunit gamma 5)
- NALF2 (NALCN channel auxiliary factor 2)
- CACNG4 (calcium voltage-gated channel auxiliary subunit gamma 4)
- NPRL3 (NPR3 like, GATOR1 complex subunit)
- PLOD2 (procollagen-lysine,2-oxoglutarate 5-dioxygenase 2)
- BAG4 (BAG cochaperone 4)
- ATP6V0C (ATPase H+ transporting V0 subunit c)
- SLC22A1 (solute carrier family 22 member 1)
- ATP6V0E1 (ATPase H+ transporting V0 subunit e1)
- CARMIL1 (capping protein regulator and myosin 1 linker 1)
- BMP7 (bone morphogenetic protein 7)
- ERC2 (ELKS/RAB6-interacting/CAST family member 2)
- COL2A1 (collagen type II alpha 1 chain)
- ESR1 (estrogen receptor 1)
- RNASEH2A (ribonuclease H2 subunit A)
- DPP4 (dipeptidyl peptidase 4)
- PLXNA1 (plexin A1)
- CEND1 (cell cycle exit and neuronal differentiation 1)
- ATP6V1D (ATPase H+ transporting V1 subunit D)
- NPAS1 (neuronal PAS domain protein 1)

Set: CPC018 A549 6H-geldanamycin-10.0
